Organism: Homo sapiens
Source: BioGRID ORCS
Library: Human CRISPR Library v.1.1 (CRISPRn, knockout, Cas9)
Format: Pool, negative selection
Genes scored: 17995
Analysis: BAGEL
Hit criterion: Score.1 (Bayes Factor) > 0.0
Study: Behan FM (2019), PMID 30971826

Hits (1550):
SKA1 TIMM23 NCAPG CDK9 CCT8 ZBTB35 LCE1E SF3B1 SEC13 RPA2 QARS1 IGBP1 NARS1 GPKOW CCT6A DYNC1I2 CTCF CHEK1 TTC27 TRAPPC8 TOP2A TICRR THOC2 ELOC TBCB
TBC1D3F SUPT5H SRSF3 SRSF2 SRP54 SRP19 SPDL1 SPC25 SPC24 SNW1 SNRPG SNRPF SNRPE SNRPD3 SNRPD1 SNRPB2 SNRPA1 SNRNP200 SNAPC3 SMU1 SLU7 SF3B5 SF3B4 SF3B3 SF3B2
SF3B6 SF3A3 SF1 SCFD1 SCD SARS1 RUVBL2 RTF2 RSL24D1 RRN3 RRM1 RPSA RPS8 RPS7 RPS4X RPS3 RPS28 RPS23 RPS21 RPS20 RPS19 RPS18 RPS16 RPS15A RPS15
RPS14 RPS12 RPL7 RPL5 RPL38 RPL37A RPL36A RPL36 RPL34 RPL32 RPL31 RPL30 RPL3 RPL26 RPL23 RPL21 RPL19 RPL18A RPL17 RPL15 RPL13 RPL12 RPL11 RPF2 RPA3
RPA1 RGPD6 RBMX RBM39 RBM14 RAN RAD17 RAC1 PUF60 PSMD6 PSMD11 PSMC4 PSMC2 PSMB4 PSMB3 PSMA6 PSMA3 PSMA2 PRPF8 PRPF4 PRPF38A PRPF31 PRPF19 PRKRA PRELID1
PPWD1 PPP2CA PPP1R8 PPIL2 PPIAL4G POLR3A POLR2K POLR2G POLR2F POLR2E POLR2D POLR2C POLR2B POLR2A POLR1B POLD1 PMF1 PLK1 PLA2G10 PKMYT1 PHF5A PHB2 PHB1 PFDN6 PCNA
PAFAH1B1 ORC6 OGT NUTF2 NUP85 NUBP1 NSMCE2 NSF NPIPA5 NOP58 NIP7 SNU13 NEDD8 NCBP2 NCBP1 CIAO3 NAPG NAA50 MFAP1 MED6 MED4 MED20 MED11 MCM7 MAT2A
MAK16 MAD2L1 LSM5 LSM3 KIN KIF23 KIF18A KIF11 INTS9 HSPA9 HNRNPL HNRNPK HMGCS1 H2BC9 H2BC7 HINFP HAUS6 HAUS5 HAUS4 HAUS1 GTPBP4 GTF2B GSPT1 GPN2 RACK1
GINS4 GINS2 FAU FAM86B1 ESPL1 ERH EIF4A3 EIF3F EIF1AX EEF2 DTYMK DTL DHX9 DHFR DHDDS DDX5 DDB1 DBR1 DARS1 CTR9 CTDP1 CSE1L CRNKL1 CPSF3 COPS8
COPS5 COPS2 COPB2 COPB1 CKAP5 CHMP4B CFLAR CENPM CENPK CENPE CDT1 CDK1 CDC27 CDC23 CDC16 CCT3 BRF2 BIRC5 BCL2L2-PABPN1 BCAS2 BANF1 AURKB ATP6V1C1 ATP6V1A ATP6V0D1
ATP6V0C ARL2 ARIH1 ARF4 ANAPC10 ANAPC1 YRDC ALYREF XRCC6 ACTR2 XAB2 ACTR10 WEE1 ABCE1 WDR33 VPS25 VCP USP39 UBTF UBL5 UBE2I U2AF1 TYMS TXNL4B POLR1F
TUBG1 TUBB TUBA1B KAT8 TRAPPC3 TANGO6 SMC6 CARS1 NIFK MDN1 ADAR POLR3F AARS1 MARS1 INTS11 SUPT16H CNOT3 PRELID3B EFTUD2 TOP3A EIF3CL UFD1 RANGAP1 UBE2S SACM1L
FBXO5 COPS6 NSL1 NEDD1 MAGOH HNRNPH1 PCBP2 PSMA7 GPN1 IPO13 UBE2N SKIC8 CENPC CCNK POLR2M GINS1 INCENP PCBP1 ELOB SNRPB PSMB2 NPLOC4 RPL27A INTS6 ERCC3
CFAP298 SMC5 SART3 CDC7 PNN RBM10 LSM2 DAD1 DCTN3 SNAPC5 RPL8 GAK EIF2B2 TPR SRSF1 PAF1 SRSF11 CHMP3 IKBKG USP5 ECD CDC20 H2BC13 SCAP DHX8
AFG3L2 RPLP1 VPS37A RPL6 LTO1 RBBP8 YJU2B ACIN1 PPIL4 GPATCH1 TUBGCP4 LSM7 LUC7L3 PPAN TSG101 SAP30BP NRDE2 RPS11 DLD WDHD1 TRAPPC1 RACGAP1 ATP6V1B2 MCM5 CDK7
PHAX VPS28 U2AF2 GMPS PTPN23 POLR3K DDX41 SUPT4H1 PSMB6 STX18 PSMB5 TFIP11 DYNLRB1 CRKL SNRNP27 ACTR3 COPZ1 HAUS3 PDCD7 H2BC15 RPAP1 PABPN1 TRMT112 YARS1 EIF1
SEC61A1 MCM2 RRS1 NAA38 MCM3AP UPF2 SUPT6H INTS5 PLK4 ANAPC2 CHMP1B NUP93 RINT1 RBM17 GNL3 SMC4 TUBA1C CDC5L ZNHIT2 RFC5 WDR75 RCL1 NOP14 SKP1 NUP155
KANSL2 ACTR1A RPS27A PRIM1 PLRG1 SLC4A7 GET3 MED14 LONP1 NKAP SYMPK WDR43 HCFC1 EWSR1 GEMIN4 CENPW EIF3A EXOSC2 SNAPC4 PSMB1 ATR PSMD12 PSMC6 ATP6V1H ZC3H8
PRPF40A DDX54 THOC7 PSMD2 NOP16 NUS1 NOP56 CLP1 SMC2 AQR POLR2H HSPD1 GTF2A2 PSMD3 GTF2E1 NUP98 POLA2 SNRNP25 TBCD SOD1 SNRNP70 EXOSC3 CWC22 ZNF407 POLR3H
CUL3 MED28 CDC26 TSR2 USPL1 PAXBP1 VIRMA SNAPC1 NAPA XRCC5 PSMC3 CTDSPL2 SYF2 NXT1 MYC PMPCB KARS1 MED29 PSMC5 CAND1 EAPP ACTL6A STAMBP RAB7A DNM2
SMC1A RBBP4 EIF2B3 NBAS DDX39B EXOSC9 SNRPD2 ING3 HEATR1 RPL23A POLR3B PMPCA BUB3 RNF20 CDCA5 MEPCE MTBP INTS7 DDX18 TOP1 SRSF7 BNIP1 DHX35 EEF1A1 UTP15
SS18L2 HAUS7 THOC5 PLEKHM1 UBE2C TAF6 MED27 UBA52 TCOF1 WDR25 CHMP6 ARPC4 CLASRP PRPF38B SRPRA ERVW-1 MTREX CSNK2B RPL35 LSM4 CDC45 TUBGCP2 FIP1L1 PMF1-BGLAP CTPS1
RPL7L1 RNF4 BUD31 CEP192 PSMA5 SMNDC1 RBX1 MAP3K7 SNRNP35 CHAF1B ELOF1 LARS1 WDR70 SEH1L YKT6 EIF6 PRC1 DDX56 UTP11 RPL10A CPSF2 ALG1L1P ABCB7 RFC2 SRP68
EIF4E HUS1 CLSPN GGTLC2 RSL1D1 DHX15 HUWE1 MASTL BCLAF1 COPS4 RBM25 WDR12 DUT WDR83 ATP1B3 ANKLE2 ELL UXT TOPBP1 MCM6 CHMP7 GRPEL1 LRRC37A3 NSA2 DDX3X
HAPSTR1 SUZ12 RRP9 BRF1 TUT1 INTS8 NVL BCL2L1 EIF2S3 NUP205 TUBGCP5 EXOSC7 RHOQ NCOA5 ZNF207 SDHC MED30 BYSL SDAD1 SAE1 SLC9B1 CRCP CDC37 USP8 KRR1
PRPF18 RPLP2 PAM16 PDCD6IP SSU72 TMSB4Y DMAP1 AAMP ADSL NUF2 BIRC6 SGO1 COPE NUP88 RPAIN CNOT9 BRD4 SEM1 COPA USP37 CCNA2 H3C13 CLTC ATRIP POLR1E
CHAF1A RPL22 SENP6 TSLIG1 ZRSR2 KCMF1 ATL2 TARDBP TRIM49D1 NUP214 HTATSF1 SNAPC2 RFC4 CCNH H2AC17 GMPPB LTV1 FBL SNF8 ATP6V1E1 DONSON DDX20 SEC61G RPL24 SDE2
DKC1 EIF3B PSMC1 SMARCE1 WNK1 PPIL1 VARS1 USP17L5 NUP58 CCND1 POLR2I RPF1 UBA2 CCDC12 AKIRIN2 UPF1 CLNS1A BUD23 CENPN INTS2 EIF3I NSMCE4A PFDN2 PSMD4 U2SURP
GNL2 PPP1R7 WARS1 ATP5F1A KANSL3 PSMB7 MED31 ESS2 BCAP31 RPS24 RAE1 NOM1 URI1 ANAPC4 TRAPPC11 CHMP2A POLR1A TXNL4A SON SKA3 SF3A2 SF3A1 RPS9 RPL18 RPL14
PSMD14 PSMD13 NUDT21 HAUS2 EIF3D DYNC1H1 DCTN2 CTNNBL1 CHERP CDC73 YJU2 LCE1A PRAMEF6 DHX16 RAB18 ORC1 NSMCE3 POLR2L ISCU CDC123 HMGCR RRM2 UBAP1 NUDC MCRS1
RABGGTB ISG20L2 BARD1 UBA1 NDC1 KRTAP9-4 SLC35B1 SKAP2 SPOUT1 KPNB1 DDX10 CDC40 SNAP23 PWP2 THOC1 DBF4 SLC7A6OS SUGP1 TTK EPRS1 MBTPS1 EIF2S1 ARCN1 HDAC3 ATP6V1G1
NPAT DDX47 INTS3 PTPN11 SPCS3 ALG11 CDC6 TNPO3 GPS1 ATP6AP1 TRA2B THOC3 H3C14 RPL27 TSR1 TBL3 WBP11 TRAPPC2 FZR1 DEXI LAS1L TPX2 MIS12 RCC1 ZNF830
NUCLEOLIN RNGTT NDC80 CCT7 PSMD1 POLR1C GARS1 TUBGCP6 RBM18 RNF113A WDR82 TFDP1 PTBP1 RIOK2 COG3 TXN PPP1R10 SETD1A XRN1 AHCTF1 NUP133 LGALS9C IPO11 NRF1 NAA15
USP9X RNPC3 RPS13 NGDN MED7 UTP6 SAP18 KRTAP5-10 DCP2 TIMELESS RUVBL1 RPL4 RPL13A MBTPS2 H2BC4 FAM32A TRAPPC5 CHMP5 DCTN5 SRRT GOSR2 PAK1IP1 H2AC14 GEMIN8 INTS4
GEMIN5 RPLP0 ZWINT TTC1 EIF3E UBB EIF5A ACO2 NFYC HNRNPU NFS1 MED18 POLR3C NASP WDR7 SPAG5 MCPH1 SBNO1 PYROXD1 MPHOSPH10 RAD1 GABPB1 SPRTN NSMCE1 VDAC1
CDK11A ATP1A1 DSN1 ZC3H18 TLK2 MCM4 RBBP5 GET1 FARSB ANAPC5 NUDT4 ATP6AP2 CENPI TOMM22 EXOSC4 DDX23 VPS72 HNRNPM CHCHD4 NDUFA5 LSM6 TUBGCP3 ZBTB11 TAF1 CCZ1B
POLA1 GMNN WAC SNRNP40 PES1 TBCA PSMD7 NLE1 RNMT GRB2 YY1 DHX37 LIN7C POLD3 FITM2 CNOT1 BET1 WDR3 PFAS YAE1 NUP160 PRCC SNRPA POP5 SSRP1
LCE2B CIAPIN1 FNTA EIF2B5 TAF1B PRPF3 FMC1-LUC7L2 TCERG1 RABGGTA ZCCHC9 VPS41 BIRC2 GTF2F2 VPS36 AP2S1 BACC1 GBF1 CXXC1 KANSL1 MT1E NMD3 CNOT7 CAB39 IK BMS1
EIF2S2 RPAP3 EXOSC6 TOE1 KEAP1 NDUFB7 POTEM DGCR8 EXOSC5 MAX OGDH UBA3 ATP6V1F GEMIN6 TAF1A BUD13 FARSA RRP15 TERF1 SMARCB1 NDUFB3 DNAJC9 LIMS3 LEO1 PGGT1B
NCAPD2 EIF3M CCT5 COQ10B BANP NHP2 ECT2 DHX36 DDX24 GTF2E2 PSMA4 SRRM1 TPT1 THAP1 PDCD11 H2BC3 COX7B HNRNPC TOMM40 TAF7 DDX46 ENY2 ILF3 NAA30 EMC3
SNRPC GGNBP2 NCAPH CFAP20 EBNA1BP2 SMC3 YTHDC1 CENPL TARS1 INTS12 EIF3C KRTAP5-11 RPP14 RRP1 OGA PDRG1 GOLGA8M CENPT ALG2 GABPA CACTIN SART1 RPS6 RPS2 RNF103-CHMP3
PSMA1 KRTAP5-6 DHFR2 ATP6V1D TRIM49 RBM48 GNL3L TAF1C KNL1 NOL10 DNAJC17 KRTAP9-2 ATP6V0B PGD HJURP HAUS8 POLD2 CSNK1A1 DEFB129 DCTN6 SFPQ POTEJ ASF1A FDPS ZMAT5
UBE2L3 WDR46 DNTTIP2 COG8 ICE1 ACTR6 NDUFB9 DHX38 CRCT1 NOL6 EIF5B TRRAP MRPL34 MAD2L1BP GOLGA6A MYBL2 MVK DDX51 NUP43 C19orf25 ARF1 GTF3C1 MED17 NDUFA11 SGO2
ARGLU1 TBL1XR1 PCID2 C11orf58 RPS5 BUB1 AGAP6 NUP62 NOC2L TRAF2 CCT2 GART XRN2 PPIE ATP2A2 KRTAP5-8 ZNF519 TIPARP POLR3E EIF5AL1 FPGS FNTB ETF1 PQBP1 VMP1
COX17 TGS1 CDK12 SRCAP H2BC11 RNPS1 GLE1 PPP4R3A RBBP6 UTP25 EEF1B2 PPP1R2 EIF2B4 MED9 HMGB1 DIMT1 DDX11 SASS6 WDR36 SLC20A1 ZNF638 TTF1 ANLN RPP38 RBM42
RBM22 TADA2A AURKA ZMAT2 MAD2L2 SDHB RBM28 ATAD5 C9orf78 MCM3 PNISR ALG10B SMG1 PRPF6 FNBP4 SLX4 SUCLA2 ZZZ3 MED26 CDC50A GOLT1B LIN52 TMEM183A RFC3 VPS18
H2AC16 POM121C MED12 OAZ1 LDHA RAD9A ZNG1A RBMX2 TIPIN TMA16 DLST PISD RTF1 PRAMEF5 IFITM3 NUP54 CDC42 SLC25A5 CCT4 STRAP CINP PGAM4 VHL ZPR1 NOL12
USP10 KRTAP5-1 POTEG RAMAC POLE YPEL5 NOSIP FAR2 ERCC6L LARP7 SINHCAF APIP CAPZB AKTIP NCDN IPPK WDR5 RPL35A ACTB DROSHA NDUFA8 DDX42 HGS RRP12 TRIM37
RMP64 SRBD1 BOP1 GPN3 CDCA8 GRAPL PABPC1 FTSJ3 TIMM13 RASA4 EEF1G BLM UTP4 EMC7 RPAP2 RUMY4 IARS2 SDHD YBX1 GTF3C4 GTF2A1 PSMD8 SSX2 SREK1 KGD4
GET4 CD2BP2 TBCC UPK3BL1 SYT15 NCBP3 USE1 URB2 DAP3 PRR13 YLPM1 DNAJC8 DDX27 PPP1CB COPG1 CUL1 SMARCA5 DDX49 ZNF143 METTL14 HEPN1 NELFCD PSMF1 PDPK1 THAP11
MRPS21 FDX2 FUBP1 VEZT RARS1 LUC7L2 SIN3A AATF H3-4 NELFB ADSS2 SMG5 LIAS PTTG1 NFYB VRK1 TRPM7 ARPP19 SPANXA2 EXOSC8 LSG1 DDA1 DNAJB6 MUS81 RMI1
MED21 CYFIP1 RPS19BP1 PPP1CA GTF2IRD2B COG4 POLR1G RBMXL1 EIF5 H3C15 LLPH DOHH PRRC2A AP3S1 H3C11 AP2M1 ZRANB2 DDX21 NAA20 SLC25A3 RBM8A HEXIM1 DDX6 CYCS CCDC174
NFKBIA CCDC86 CENATAC JMJD6 ANAPC15 TACC3 MEAF6 UQCRH ABCF1 METTL15 LCE1F PPP2R1A EFR3A BRAP ILF2 IMP4 KIF14 MICOS10 GEMIN7 CALM2 PDSS1 DUXA EDF1 RFC1 SHQ1
BNIP3 JUNB PPP2R5C VPS29 RHEB NDUFAB1 TMX2 FSAF1 PLGLB2 IST1 TEKT4 EIF3G TIMM44 SFSWAP ATP5MG XPO1 CA5A HNRNPF RFPL2 ISY1 ZNF705D VCY OPA1 CCDC51 NOC4L
SKA2 CNOT11 MCM10 INO80 TCP1 INTS15 SLTM RANBP2 GGTLC1 RPP21 OSBP SBDS RIOK1 MRPL45 NDUFC2-KCTD14 UQCRQ AKR1B15 UCHL5 YWHAE CBX3 TBC1D20 KIF20A AMD1 CIAO2B ANAPC11
PIGC CCAR1 BUB1B LSM11 POLR3D ZNF335 SUDS3 MBD3L3 DSCR4 PDCL3 SUMO2 COX8A NOP53 TCEAL7 SPDYE1 ATP5PB WBP4 NUP188 NSRP1 FKBP1A LRR1 RAB6A RPS10 WBP1 GAR1
DDOST SNRNP48 HSPA5 POP7 LCE2A POMP PPP1R12A UBE2NL ACSL3 POTEI OTUD5 729574 ZNF705G EFL1 USP7 RASA4B COXFA4 IGLON5 ZNF486 RNF145 MZT1 LCE2D ZNG1C CLEC18B PPP4C
TOR1AIP2 ZBTB17 OTUB1 VPS16 EIF1AD HMGA1 PFDN1 UBE2D3 PRKRIP1 ITPK1 MT1B AZI2 DEPDC1 DNAJA3 NELFE GAGE12H NOL9 INTS1 LGALS9 CMPK1 SPNS1 NDUFS5 HMHB1 FCGR1A NOL7
PDAP1 GIGYF2 AFG2B HARS1 TIMM17A METAP2 SPCS2 STIL COMMD8 CCDC144NL PNO1 FCGR1BP TTI1 TRIM61 STEEP1 RFK H2BC8 TBP SNAPIN IDI1 CEP55 GTF2IRD2 GINS3 SPOP TAF1D
PPP4R2 LEPROTL1 RNF31 SUCLG1 CAMLG SMS BDNF PRAMEF7 POLR1D PRB1 RBM33 UBR5 IVNS1ABP TNPO1 ZC3H4 UMPS CTAG1B RDM1 GTF2H1 INTS13 NDUFB10 NOPCHAP1 RALBP1 KIF22 DDX52
GUK1 BOD1L1 CRIPTO CNOT2 SSB MED19 WDR18 PPHLN1 KRTAP5-3 KRTAP21-1 VPS39 RNF11 MTRF1L NGLY1 LCE2C DDI2 GTF3C3 KRTAP5-5 RAB1B DMRTB1 DPY30 IMPDH2 RRP7A PELP1 URB1
ZNF559 ARPC2 MMS22L VPS35 ZNF273 PERP MTPAP ERI1 RAB28 PGAP6 SNIP1 NUFIP1 FIBCD1 USP17L10 SLC39A7 PRDX3 PRP4K GFPT1 SLC25A33 INTS10 SNX14 UQCRFS1 TSC22D2 IFNA21 RPRD1A

Screen: Cell-essential genes in HCC1806
Genes with a Scaled Bayesian Factor (BF) greater than 0 were identified as fitness genes (hits) for this cell line in this CRISPR screen. The modified BAGEL analysis computed gene-level BFs by the sgRNAs by averaging them instead of summing them. A 5% FDR threshold was used.
Cells: HCC1806 (Cancer Cell Line)
Setup: Timecourse, 14 Days
Phenotype: cell proliferation
